Organism: Homo sapiens
Source: Enrichr library LINCS L1000 Chem Pert
Set type: genes differentially expressed after treatment with a drug or compound
Resource: https://clue.io/

Up-regulated or higher (16):
- GPM6A (glycoprotein M6A)
- TFAP2B (transcription factor AP-2 beta)
- CFH (complement factor H)
- CSF2RB (colony stimulating factor 2 receptor subunit beta)
- PROS1 (protein S)
- FCN1 (ficolin 1)
- HLA-DQA1 (major histocompatibility complex, class II, DQ alpha 1)
- RBP1 (retinol binding protein 1)
- ITM2A (integral membrane protein 2A)
- PPBP (pro-platelet basic protein)
- NPIPB3 (nuclear pore complex interacting protein family member B3)
- SEPTIN6 (septin 6)
- GUCY1B1 (guanylate cyclase 1 soluble subunit beta 1)
- DLK1 (delta like non-canonical Notch ligand 1)
- HOXA5 (homeobox A5)
- MXRA5 (matrix remodeling associated 5)

Down-regulated or lower (31):
- AREG (amphiregulin)
- CANT1 (calcium activated nucleotidase 1)
- CCND2 (cyclin D2)
- CEACAM6 (CEA cell adhesion molecule 6)
- CRABP2 (cellular retinoic acid binding protein 2)
- CRK (CRK proto-oncogene, adaptor protein)
- DDIT4 (DNA damage inducible transcript 4)
- DNAJB1 (DnaJ heat shock protein family (Hsp40) member B1)
- DUSP6 (dual specificity phosphatase 6)
- ELANE (elastase, neutrophil expressed)
- ETNK1 (ethanolamine kinase 1)
- FOSL1 (FOS like 1, AP-1 transcription factor subunit)
- FZD7 (frizzled class receptor 7)
- GABRP (gamma-aminobutyric acid type A receptor subunit pi)
- GCH1 (GTP cyclohydrolase 1)
- ID1 (inhibitor of DNA binding 1)
- IER3 (immediate early response 3)
- IRS2 (insulin receptor substrate 2)
- ISG20 (interferon stimulated exonuclease gene 20)
- JMJD6 (jumonji domain containing 6, arginine demethylase and lysine hydroxylase)
- KRT19 (keratin 19)
- MAFF (MAF bZIP transcription factor F)
- NR4A2 (nuclear receptor subfamily 4 group A member 2)
- PCNA (proliferating cell nuclear antigen)
- SFRP1 (secreted frizzled related protein 1)
- SPRY2 (sprouty RTK signaling antagonist 2)
- STX3 (syntaxin 3)
- SVIL (supervillin)
- TACSTD2 (tumor associated calcium signal transducer 2)
- TIPARP (TCDD inducible poly(ADP-ribose) polymerase)
- TM4SF1 (transmembrane 4 L six family member 1)

Set: LJP006 MDAMB231 24H-mitoxantrone-10
